Perturbed factor: MYCN (DataSet_03_185)
Species: Homo sapiens
Database: KnockTF
Method: differential expression after knockdown or knockout of a transcription factor or cofactor; direction is not given

Most changed genes, in the source's order (500):
FUCA1, CDCA7L, KCNJ2, OPTN, H2AC6, TDRD7, ENPP4, NAP1L2, SUSD1, FAT4, SYNGR3, TP53INP2, EIF4EBP1, SLC2A3, SERPINF1, GPR137C, AQP11, TSPAN31, ITGA6, FIG4, GEM, VLDLR, TEX19, SPOCK1, SERTAD4,
TMEM100, DDN, NME5, H3C6, CD200, NPC2, PNP, PLD5, LMBR1L, HOOK1, PDLIM3, ITGAV, ZNF610, PCDHB7, UBE2QL1, PTGR1, CRYL1, POPDC2, ZNF558, ULBP2, FGF20, L3HYPDH, ECI2, SYNE3, ARHGAP42,
SLC6A15, DDAH2, IRF9, PTH2R, AKTIP, PTPRN2, CDCA3, CCDC136, MAN2B2, SCN2A, PLPP6, GLCE, FUT4, SEMA3C, RIIAD1, SLITRK5, HS3ST3A1, ADM, PPP1R21, SEMA3E, ARC, SLC26A11, PCDHB14, SCG5, GCA,
BMAL1, NIPSNAP3A, FAM169A, TMEM150C, NDN, ZBTB4, LIN7B, SHANK3, ARNT2, PCDHB4, DNAAF9, UNG, APH1B, FBXL2, SCN3A, TM7SF2, HMGCLL1, ADRB2, NYAP1, PPEF1, NDC1, ETHE1, TRIM9, LYAR, KLC2,
ADAMTS3, C8orf48, RNASEL, ZNF571, HGF, FKBP11, AHRR, PKIG, NEIL3, H2BC21, RAB5B, NAP1L3, FKBP1B, LOC644242, SLC22A5, SPHK1, PDGFRL, RMI1, CAMKV, CYFIP2, JUP, ANKMY2, RAPGEF4, TPRG1L, JDP2,
PODXL, LBH, SEMA4F, RAB6B, BBS2, LOC100287482, SLC40A1, ANKRA2, EXOSC5, ATP9A, POLR1G, TXNIP, DCLK1, NCEH1, PBK, NELL2, LOC283404, P2RX4, NOP14, CLMP, ZNF91, TMEM123, ATXN1, ANGPTL2, ARL15,
SPAG1, SDC1, HES1, TNNI3, QPCT, OSCP1, ASS1, CCNG2, ZNF233, GPR160, TAF4B, OAS1, CHEK2, DUSP6, MAGEE1, NACAD, AMN1, ZCCHC18, H2BC8, SEPTIN3, NRBP2, PCDHB6, PIGW, DHX32, CTSO,
CDKN2D, PCDHB16, DNASE1L1, BZW1, LOC729678, MAK16, CTSC, DPY19L2P2, BBS12, RAB2B, HPDL, LOC375190, DCN, INSM1, REEP6, H2BC5, GALNT6, SOSTDC1, LOC339803, NEFH, GOLGA1, FICD, C6, ODAM, STC2,
C2CD2, PHYH, SDHAF4, ROGDI, ADCYAP1, ARSD, TMEM130, PRRT2, TUBD1, BAG3, CNTNAP2, ANKRD33B, CCNDBP1, ANXA4, SBK1, LURAP1L, GPX3, SH3BGR, NID2, ZNF514, KRCC1, RHOU, MKNK2, GEMIN5, CNKSR3,
PCDHAC2, ANKRD6, CORO1A, LTBP1, RNF175, KIFAP3, BAMBI, RAB4B, BCL2L12, VANGL2, VSTM2A, IPO4, PUS1, POLD1, RNF182, TAGLN3, ATP6V1G1, MCM2, DUSP2, PLK1, MLKL, IKZF5, OGFRL1, C18orf32, CACNB3,
ACTL6B, LDOC1, ITGB5, H2BC4, MNS1, RPL22L1, CDCA7, LRRC34, CD59, KCNIP4, GABRB1, ABCC10, CCNE2, IL13RA1, SPMIP4, GPBAR1, TWNK, TMEFF2, THAP2, GNG3, CDH24, PFAS, SMIM3, NICOL1, CDK8,
PCYOX1, PCDHB2, WIPF2, CABLES1, SLC31A1, WBP1L, GADD45A, CRISPLD1, KIAA0513, TYMS, CMPK2, ZNF334, H4C8, MTFR1L, MANSC1, BLVRB, DZIP3, MYBBP1A, MYC, RRAGB, ACP6, WDR47, CDCA8, ST8SIA2, DPP6,
SCN5A, NPHP3, EEIG2, LBR, JAM3, DLEU1, PCDHB10, NEK7, LRRC4, BGN, FZD7, SEMA4C, SAMD8, SLC25A14, GCH1, LYSET, CTSK, PDE2A, LCA5, CPED1, CCDC86, TBC1D32, HMOX1, SELENOM, CADM2,
CPE, CYSLTR2, NCAPD2, SLC17A5, WDR35, PLAT, FZD3, CA11, PSMB10, TDRD1, TRIAP1, PLPPR4, RAB9B, ARL5B, PCSK1, AGPAT3, TRIM14, CDH10, NPM3, LDHAL6A, RIN2, EZR, ACAD8, NUDT11, CENPA,
TMEM127, PPP1R16B, GM2A, MATCAP1, SPATA7, ZNF177, SENP8, TRIP13, FRMD5, SERINC5, PEX11B, CCDC92, ZFP90, GRAMD1B, MEIS3P1, FGL1, ZNF862, TMEM200B, PLXDC2, KDM5B, KCTD21, ZNF367, ZBED6, KCNMB4, TPPP3,
PLSCR3, PGAP6, PGM2L1, NEU1, NECAP1, SOX7, LRRN3, ZNF671, TXNRD3, ZNF468, PIGM, ENTPD7, FAM89B, WASHC3, NXPE3, CLIP3, MLF1, B3GALT2, CEP19, SPRYD7, NAGK, TRIM58, MSRB2, TBC1D13, GINS3,
ZNF404, DDIT4, PSAT1, PDP1, GABRG2, DIMT1, ALDH6A1, CDC20, NT5E, RGS4, ATOSB, MAGED2, INSIG1, PRMT3, MAEA, CROT, DUT, LINC00526, ZNF329, G6PD, GPRASP1, NR1D2, DHX37, PLGRKT, H3C10,
ARID3B, MYD88, SFT2D2, HK2, BTBD10, ZNF738, MBOAT7, PIP4K2C, RFXAP, KIF3B, KIF11, PPP2R5B, SPOCK3, PARP4, ZNF805, POLR3GL, EPHA8, ZNF879, PUS7, SWT1, PLS3, ZSWIM6, ADGRB2, ATP7B, PEX19,
RGS8, SLC16A14, TGFBR3, MEGF9, BSDC1, EZH2, CAMK2N1, RAC2, SLC25A39, CXXC4, CRH, LNP1, WDHD1, FGF7P3, CDC6, PPCS, PHLDA1, CXXC5, APLP1, SOWAHC, SCAND3, AGPS, PPRC1, MPND, LRRTM1,
SYT2, DCK, SLC25A20, TSPYL4, LIAT1, COX5A, SLC35A3, MPZL3, SGSH, P2RY6, NRXN1, A1BG, TBC1D31, PLPP5, HMMR, EMC10, SNX21, YIPF1, TDRP, MT2A, ZNF883, SECISBP2L, SLC31A2, DPH2, MFAP2
